# Hyaluronic Synthase-2 Has2 Stellate GSE108593 1

Organism: Mus musculus
Source: Enrichr library RNAseq Automatic GEO Signatures Mouse
Set type: genes differentially expressed between conditions of a GEO RNA-seq study

Up-regulated or higher (250):
Tek, Sh3bgrl2, Cxcl3, Plaur, Pf4, Sod2, Plpp3, Inhbb, Id4, Mmrn2, Clec1b, Cd74, Hmga1b, Gimap6, Themis2, Ptgs1, Lfng, Zc3h12a, Steap1, Mmp12, Slc25a37, Rfk, Ampd3, Plek, Cdh5,
Hmga2, Rasgrp3, Lcp1, Serpina3g, Mmp3, Fgd5, Slc11a2, Gm3375, Fam174b, Fam20c, Plau, Aqp1, Akr1b8, Gsap, Nrros, Slamf8, Ptprc, Sirpa, Hcls1, Tnfaip2, Serpinb2, Esm1, Gas7, Cxcl16, Ackr5,
Steap4, Cd55, Colec12, Lpl, Ca8, Rasip1, Mmd, Fam124a, Treml6, Nr5a2, Bcl2a1d, Cemip2, Jam2, Erg, Cyp1b1, Mmp13, Cd36, Csf2rb2, Clec12a, Gch1, Pik3cg, Mmp10, Ptprb, Fcgr4, Eeig1,
Bmp6, Olr1, Tie1, Mrc1, Tlr13, Syk, Gm15280, Fabp4, Myo7a, Cd274, Adgrl4, Fam43a, Kdr, Gda, Ctla2a, Adgrf5, Tmtc2, Itgam, Slfn2, Esam, Flt4, Sox7, Tlr2, Csf1, Dhfr,
Dab2, Kit, Tyrobp, H2-T10, Nceh1, Clec4a2, P2rx7, Ccl7, Arap3, Cd53, S1pr1, Slc7a2, Lgals3, Atp6v0d2, Tjp2, Cxcl5, Pirb, Rac2, Tnfrsf26, Cfb, Gm5575, Gfpt2, Ptges, Cd38, Prkch,
Cd300lb, Itgax, Gm16867, Ncoa4-ps, Ptgis, Parvb, Adam8, Slco4a1, Slc7a8, Mpeg1, Ctsc, Myct1, Tgfa, Procr, Arl4c, Clec4n, Syt7, Ctsh, Prdx6, Cd68, Cldn5, Cyp4b1, Stab1, Fam111a, Ccl6,
Slco2a1, Itgb2, Btg1, Selenop, Slc15a3, Ctss, C1qc, Cyth4, Cd84, Cd5l, Myo1f, Gm8276, C1qa, Ccl2, Apln, Csf2rb, Acer2, AI607873, Stab2, Gpnmb, Wdfy1, Chst11, Pde2a, Slc16a2, Plxna2,
S100a16, RP24-560O24.2, Gm29094, Eif3s6-ps2, Cxcl1, Casp4, Serpina3f, Tnfrsf23, Ier3, Lmo2, C3ar1, Glo1-ps, Nrp2, Bmp2, Runx2, Pecam1, Hck, Abca1, Zmynd15, Csf1r, Steap2, Cadm1, C1qb, Cd300ld, Fgf2,
Cpxm1, Mt2, Notch4, Npr1, Arhgap45, Atp10d, Cxcl2, Inpp5d, Cybb, Cd93, Naip2, Fabp5, Cp, Tnip1, Lilrb4a, Robo4, Fcgr2b, Lyz2, Nfkbia, Stk10, Nfkbiz, Lcp2, Cxcl14, Rdh10, Clec7a,
Gimap5, Vcam1, Sulf1, Slc43a2, Lpar6, Col18a1, Laptm5, Cd9, Gm15459, Hgsnat, Egfl7, Cemip, Slc11a1, Rassf4, C4b, St8sia4, Lilrb4b, Anpep, Adamts7, Msr1, Sh3pxd2b, Lratd1, Ccl9, Bcl6b, Acvr1b

Down-regulated or lower (250):
2310022B05Rik, 2610008E11Rik, 4930426L09Rik, 4930523C07Rik, Aard, Ablim2, Acta2, Actg2, Actn1, Actn4, Adamts2, Adamts5, Adamts1, Adamtsl2, Adamtsl4, Adamtsl5, Adcy5, Adgrl1, Adra1b, Adra1d, Adra2b, Afap1, Afap1l2, Aff3, Amotl2, Angpt1,
Angptl2, Ankrd55, Arhgap10, Art3, Art4, Arvcf, Astn2, Atp9a, Basp1, Bco1, Bmp10, Bmp4, C1qtnf1, C1qtnf2, Cadm3, Capn6, Capza1-ps1, Ccdc68, Ccdc80, Cd248, Cdc42ep3, Cdh3, Chst1, Ckb, Cnksr3,
Cnn2, Cnn3, Cobl, Col14a1, Col1a2, Col4a1, Col4a2, Col5a2, Col8a1, Colec10, Colec11, Crim1, Crip2, Ctdspl, D430019H16Rik, Daam2, Dcdc2a, Ddr1, Des, Dipk2a, Disp2, Dkk3, Dlg3, Dmpk, Ecm1,
Ehbp1, Ehd2, Ehd3, Enpp5, Epha3, Esr1, Fads2, Fads3, Fblim1, Fbln5, Fgfr2, Fhl1, Fhl2, Flnc, Fzd8, Gdf10, Gdf2, Gdf6, Glt8d2, Gm10600, Gpat2, Gpc4, Gpc6, Grb10, Grb14,
Gucy1a1, Gucy1b1, Has2, Hddc3, Hey1, Heyl, Hs3st3b1, Hs6st1, Hs6st2, Ica1l, Idua, Ifi202b, Igfbp3, Irag1, Itga1, Itga6, Itga8, Itga9, Itgb1, Jph2, Jup, Kank2, Kcnk3, Kcnmb1, Khdrbs3,
Lama2, Lbh, LHFP, Lims2, Lmod1, Loxl2, Lrat, Lrrc27, Ltbp4, Lynx1, Mamdc2, Mapt, Mark1, Mcam, Mgll, Mmp17, Mrgprf, Mrpl48-ps, Mustn1, Mxra7, Myh11, Myl9, Mylk, Myo1c, Nedd9,
Nfatc4, Nherf2, Nipal4, Nkd1, Notch3, Nr1h4, Nr1h5, Nr2f2, Ntrk3, Ogn, Olfml1, Osbpl5, P2ry14, Pag1, Paqr4, Paqr8, Pbxip1, Pde8b, Pdlim5, Pdlim7, Pfkp, Pkia, Pkig, Plce1, Plcl1,
Plekha6, Plekhg2, Pls3, Plvap, Popdc2, Postn, Ppp1r12b, Ppp1r14a, Prelp, Prnp, Prss23, Ptchd4, Ptger3, Ptprf, Ptprs, Pmp22, Qsox1, Rab30, Ramp1, Rasgrp2, Reck, Rflnb, Rgs4, Rgs5, Rgs7,
Ripor2, Rtn1, Rtn4rl1, Scarb2, Scube1, Sdc2, Septin4, Serinc3, Shisa2, Shisa4, Sipa1l1, Slc24a3, Slc5a3, Snai2, Snta1, Sod3, Sparc, Spry1, St3gal1, Stbd1, Stim1, Stom, Synpo, Sytl2, Tagln,
Tcf21, Tcf7l1, Tead3, Tgfb1i1, Tgfb2, Tgfb3, Thsd4, Timp2, Tmem119, Tmem178, Tpbgl, Tpcn1, Tpm1, Tpm2, Tppp, Tsc22d1, Tspan2, Tubb4a, Vcl, Zbtb47, Zbtb8b, Zfp362, Zfp40, Zyx

Study: GSE108593
